Gene list: LJP007 HA1E 24H-XMD-885-3.33
Species: Homo sapiens
Database: Enrichr library LINCS L1000 Chem Pert
Set type: genes differentially expressed after treatment with a drug or compound
Resource: https://clue.io/

Up-regulated or higher (24):
ZNF274, CADM1, MELK, PRKAG2, NRCAM, TMSB15A, PAN2, ODC1, MAST2, ABCC4, NR4A2, TCN1, WT1, FLRT3, HSD17B6, HOXA5, PAX8, PLS1, H2BC12, WFS1, SEL1L3, H2BC12L, SLC1A1, H1-2

Down-regulated or lower (57):
LY6D CKB IFIT1 APOD FOSL1 COQ8A ENPP2 IGFBP4 PLBD1 KRT15 TNPO1 DPT IGHM COL3A1 CXCL14 IGKV4-1 CXCL10 TLR4 GGH PLPP3 IL32 IL1R2 JMJD6 CCL5 SERPINB2
DYNLL1 RIN2 EIF5 AQP3 PRSS23 IGL DLK1 EDN1 NAV2 CCL2 EGF PTGDS PLSCR4 COL6A2 CXCL12 IFITM1 TNFAIP2 PDGFRA IGKC PHLDA1 IFI44 GBP1 RASGRP1 MARCKS CALML3
BGN COL1A2 CA12 CAST LDLR IGHD SPINK5
